Organism: Homo sapiens
Source: Harmonizome dataset LINCS L1000 CMAP Chemical Perturbation Consensus Signatures
Set type: small molecule perturbation
Association: gene-small molecule associations by differential expression of gene following small molecule perturbation
Measurement: gene expression by L1000 assay

Increased expression (210):
TMEM106B, HSP90B2P, GMNN, ITGB5, CCL20, ENC1, HPRT1, STK25, MED6, PRKAA1, GOLT1B, ICOS, UBE2W, PDLIM3, GMFB, MYL12A, CIRBP, CEP15, ZC2HC1A, ZNF136, RMDN1, TAGLN, AHR, PTBP2, HNMT,
KRT23, ACSL4, COX7A1, NUDT15, ALDH3A2, AKIP1, UBE2D1, CST8, DHPS, TM4SF5, COMMD8, ERO1A, CHMP1B, SOD2, CCDC90B, UBE2NL, DECR1, CCNB1IP1, GABRA1, SMG1, CDKN3, CLEC7A, C1D, CXCL3, LYRM9,
FASTKD3, AOX1, TFAP2A, RB1, CBR1, TMEM267, PSG7, DMAC2L, LAMTOR3, VAPA, TAF11, COX16, PLEK2, RAB8B, SRPRB, RBFOX1, NAPG, ATG4B, CXCL8, WTAP, PINLYP, STAG3L4, ACTL6B, TNP1, ARHGEF3,
PRDX4, MYT1L, SASH3, IMPA1, MRPL44, APOA1, YBX2, RWDD2B, RAB5A, GINS2, CPNE3, RBM3, HCFC2, G0S2, RGN, RENBP, MGMT, STX1A, PSMC6, LIN7C, EDNRA, BMAL1, ITGA1, ACTA2, NSG2,
ATF2, PMCH, PPA1, FPGS, GGH, MICU2, ZNF468, OLR1, MYL12B, PSMG1, DCPS, DEDD, CKM, COXFA4, THAP1, IFNGR1, KLHDC2, ASS1, TIPRL, RPL15, VPREB1, SNAP91, MYOM1, NTAQ1, NDUFB7,
WASL, CGREF1, COX11, OSBPL8, TFAM, PSMA6, PDLIM5, F2R, BIRC5, GTPBP8, LCN2, SDC2, AP1AR, CCN2, ERH, GEMIN8, AZI2, FGL1, RFK, CXCL2, ITIH2, ZNF277, CD58, NDUFB5, ZFAND1,
GRIN1, SNRPB2, PSMG2, F5, SCN2A, ANAPC15, MRPS31, CNIH1, MEGF9, HESX1, LAT2, LYPLA1, LACTB2, OBI1, SPAG16, ABI1, UGCG, C4BPB, APOM, LST1, TMEM168, LINC00667, C1orf174, PTPN21, QRSL1,
LAMC2, RCN2, NUP62, ZNF669, SLC25A16, RAB2A, CEL, VIPAS39, GET3, ACTL6A, CARTPT, CDK14, DDX6, ENY2, AGFG1, GSTT1, CAPZA2, WDR41, COMP, CYP20A1, TOM1L1, ANTXR1, FERMT2, FGGY, MACROD1,
APOC3, PMS2P5, ICA1, LRRC40, GCH1, BCL2A1, TAGLN3, COX7A2, CRNKL1, AIMP1

Decreased expression (244):
ZNF609, PARP4, TRAM2, PLCE1, PDCD11, ARL4C, AQR, SNTB2, ENTREP3, NFX1, AHNAK, CDK2, LARP4B, PDE8A, THOC2, ZC3H7B, GUCA2A, WWC3, TMEM131, CNOT1, JAK1, ZC3HAV1, SNX1, SPTBN5, IQGAP1,
IK, MVB12B, BARX1, IL13RA1, PI15, RRP1B, CCL18, AFF1, ACSM3, AGBL2, UBR4, MCM3AP, EIF6, CAPN2, BMS1, CTSZ, CES3, EIF5B, MOGS, AQP8, TMEM109, DNAI4, DNMBP, ZC3H4, KIF13B,
ZZEF1, ZNF395, KDM4C, USP12P1, MYO10, MTM1, WNK1, CERS2, ICMT, MIEF1, IMPDH1, C2CD3, STEAP1B, CRTC3, RXRG, IKBKB, AP3B1, TEX261, ITGB1, LETM1, DEPDC5, TCF20, HLA-DQA1, SLC46A3, PPIL2,
DCTD, DDX42, CDC42BPA, PSMD11, AP3S2, WNT5B, MYOF, NIBAN1, CBX6, C11orf21, ARHGAP32, EMP3, ZNF671, CD177, ATP5F1B, MAP7D1, HSPB1, NOLC1, LARP1, SLC20A2, NUP205, LRP5L, FADS1, ARHGAP17, LAMC1,
ENAH, SLTM, PTPN13, RACK1, DHX16, DDX23, EPRS1, TTC21B, DDX46, TCERG1, KIR2DL4, SRSF4, AP3D1, NOL6, XCR1, PTBP1, MDN1, SMARCC2, HYDIN, ZNF385D, SCTR, LYST, ROM1, SMARCA2, AMHR2,
TRAF3IP3, NOTCH2, FNDC3B, DDB1, POLR1HASP, IPO9, EXOSC10, PDE1B, GUCA2B, HAS2, RING1, B3GALT5, NOL9, IGF2R, TNC, EDRF1, LYPLA2, UNC93A, NUP98, FAM20B, EP400, SNX27, TTLL5, MMP28, HK1,
C22orf46P, MAPK14, MTOR, ACLY, FBXL7, SEC23IP, MAPK1, ZFC3H1, DNAH9, ABCG2, SLC22A5, TIMELESS, ANKRD17, NUP188, DRD3, ZBTB40, SLC22A13, REPIN1, LRRN2, APP, ASTN1, ACO1, ALDH18A1, PA2G4, PER3,
CBX5, VCP, RDH5, HNRNPA1, BAHD1, ARHGEF6, PRDM4, HHLA2, TGFA, TRAPPC10, RAB36, TRIP12, KRT1, ERCC5, PGS1, TNPO3, AGO2, FANCI, KANK1, RARS1, GNB1L, TFPI2, HMGA2, INSRR, HMGXB3,
HAUS5, CNPY2, LILRB5, NEO1, PBX2P1, DHX9, CRHR1, POGK, IDE, HUWE1, COLEC12, CHIA, BRD7P3, AOC2, PIGG, AJAP1, CHAF1A, POLG, CUX1, IFNA17, PCBP2, ADGRG6, BCL2L13, KCND1, NPHP4,
CEP350, ESRRB, TRPV2, STC1, ARHGEF15, GSTT2, ARHGAP19, C2orf68, TESK2, MDC1, CDK5RAP2, MGAM, INTS9, ADCY10, KIR3DL1, USP24, ZMYND8, NPLOC4, DRC9

Set: BRD-K65005022
